# Sodium Salicylate_A-172

Organism: Homo sapiens
Source: Harmonizome dataset Tahoe Therapeutics Tahoe 100M Perturbation Atlas
Set type: drug perturbation
Association: gene-drug perturbation associations by differential expression of gene following drug perturbation
Measurement: gene expression by RNA-seq

Sodium Salicylate perturbation in A-172 cell line (Tahoe Therapeutics)

Increased expression (100):
- PODXL (podocalyxin like)
- CDH13 (cadherin 13)
- ADAMTS6 (ADAM metallopeptidase with thrombospondin type 1 motif 6)
- IGFBP3 (insulin like growth factor binding protein 3)
- SLC39A11 (solute carrier family 39 member 11)
- COL5A1 (collagen type V alpha 1 chain)
- TRIO (trio Rho guanine nucleotide exchange factor)
- ABL2 (ABL proto-oncogene 2, non-receptor tyrosine kinase)
- FN1 (fibronectin 1)
- EGFR (epidermal growth factor receptor)
- MAP1B (microtubule associated protein 1B)
- KCNQ5 (potassium voltage-gated channel subfamily Q member 5)
- FLNA (filamin A)
- BHLHE40 (basic helix-loop-helix family member e40)
- EFNA5 (ephrin A5)
- RPS6KA2 (ribosomal protein S6 kinase A2)
- POTEF (POTE ankyrin domain family member F)
- PBX3 (PBX homeobox 3)
- CACNA2D3 (calcium voltage-gated channel auxiliary subunit alpha2delta 3)
- CCND1 (cyclin D1)
- ABI3BP (ABI family member 3 binding protein)
- RABGEF1 (RAB guanine nucleotide exchange factor 1)
- DGKG (diacylglycerol kinase gamma)
- PLEC (plectin)
- FSTL1 (follistatin like 1)
- MACF1 (microtubule actin crosslinking factor 1)
- DIRAS3 (DIRAS family GTPase 3)
- HDAC9 (histone deacetylase 9)
- NDRG1 (N-myc downstream regulated 1)
- PLAT (plasminogen activator, tissue type)
- SIPA1L3 (signal induced proliferation associated 1 like 3)
- TPM4 (tropomyosin 4)
- PRKAG2 (protein kinase AMP-activated non-catalytic subunit gamma 2)
- P4HB (prolyl 4-hydroxylase subunit beta)
- ITGA3 (integrin subunit alpha 3)
- FLT1 (fms related receptor tyrosine kinase 1)
- GBE1 (1,4-alpha-glucan branching enzyme 1)
- SUCNR1 (succinate receptor 1)
- PLXNA2 (plexin A2)
- AKAP12 (A-kinase anchoring protein 12)
- RND3 (Rho family GTPase 3)
- GOLGB1 (golgin B1)
- SORBS2 (sorbin and SH3 domain containing 2)
- ZC3HAV1 (zinc finger CCCH-type containing, antiviral 1)
- VEGFA (vascular endothelial growth factor A)
- ANKRD11 (ankyrin repeat domain 11)
- CENPF (centromere protein F)
- HERC4 (HECT and RLD domain containing E3 ubiquitin protein ligase 4)
- CYTH3 (cytohesin 3)
- GNPDA1 (glucosamine-6-phosphate deaminase 1)
- FOSL1 (FOS like 1, AP-1 transcription factor subunit)
- MSN (moesin)
- ARHGEF10 (Rho guanine nucleotide exchange factor 10)
- IARS1 (isoleucyl-tRNA synthetase 1)
- PALM2AKAP2 (PALM2 and AKAP2 fusion)
- LMNA (lamin A/C)
- ADARB1 (adenosine deaminase RNA specific B1)
- ALCAM (activated leukocyte cell adhesion molecule)
- SEPTIN9 (septin 9)
- INTS6 (integrator complex subunit 6)
- ANKRD30B (ankyrin repeat domain 30B)
- BCL2L1 (BCL2 like 1)
- HS3ST3A1 (heparan sulfate-glucosamine 3-sulfotransferase 3A1)
- MSI2 (musashi RNA binding protein 2)
- IFIT2 (interferon induced protein with tetratricopeptide repeats 2)
- CSTB (cystatin B)
- ASPH (aspartate beta-hydroxylase)
- ITPR3 (inositol 1,4,5-trisphosphate receptor type 3)
- KRT81 (keratin 81)
- PTPN14 (protein tyrosine phosphatase non-receptor type 14)
- FMN2 (formin 2)
- RPTOR (regulatory associated protein of MTOR complex 1)
- TOX (thymocyte selection associated high mobility group box)
- CUX1 (cut like homeobox 1)
- RPL35A (ribosomal protein L35a)
- MAPKAP1 (MAPK associated protein 1)
- IGF2BP2 (insulin like growth factor 2 mRNA binding protein 2)
- KIAA1549L (KIAA1549 like)
- FTL (ferritin light chain)
- SYNE1 (spectrin repeat containing nuclear envelope protein 1)
- ULK1 (unc-51 like autophagy activating kinase 1)
- IGFN1 (immunoglobulin like and fibronectin type III domain containing 1)
- CSPG4 (chondroitin sulfate proteoglycan 4)
- ADAM32 (ADAM metallopeptidase domain 32)
- HM13 (histocompatibility minor 13)
- CALD1 (caldesmon 1)
- GADD45A (growth arrest and DNA damage inducible alpha)
- IL7R (interleukin 7 receptor)
- TUBB4B (tubulin beta 4B class IVb)
- L1CAM (L1 cell adhesion molecule)
- GFPT1 (glutamine--fructose-6-phosphate transaminase 1)
- VEGFC (vascular endothelial growth factor C)
- MTHFD1L (methylenetetrahydrofolate dehydrogenase (NADP+ dependent) 1 like)
- NCOR2 (nuclear receptor corepressor 2)
- OBSCN (obscurin, cytoskeletal calmodulin and titin-interacting RhoGEF)
- ACTG1 (actin gamma 1)
- PEA15 (proliferation and apoptosis adaptor protein 15)
- SPDL1 (spindle apparatus coiled-coil protein 1)
- SLCO1B3-SLCO1B7 (SLCO1B3-SLCO1B7 readthrough)
- NAV1 (neuron navigator 1)

Decreased expression (100):
UBC DCBLD2 FBN1 COL3A1 TMSB10 GAPDH MT2A COL1A2 HSPA5 LOX COL5A2 FNDC3B CD44 OGA SOD2 DPYSL3 SCD VIM STC1 AHNAK NAP1L1 SERPINE2 ITGB1 AKT3 APP
B2M ANXA2 SBF2 IQGAP1 GPC6 COL8A1 DLG1 LOXL2 STAT1 PTMA NHS PSD3 MT1X ATP13A3 ABCA1 HSP90AB1 AUTS2 LDHA P4HA1 FLNB PARP14 MARCKS CD99 NT5C2 RSAD2
THBS2 KDM3A XPO1 ZBTB20 ARL6IP1 RPS27A KIFAP3 TXNIP GLS2 ELL2 RBM25 ANKRD10 ARRDC3 PHLDA1 PCBP2 NUCKS1 DENND5A SLC25A37 ARL15 MARCHF6 MAP3K2 RHOBTB3 TNIP1 WTAP SDC4
ACTN4 SLC22A23 CTNNA1 KLF7 WWTR1 BNIP3L ENO1 ADAM17 TMOD1 TNFRSF10B TFPI NFKBIZ POLR2A EIF4A1 TRIM56 HMGB2 IGF2R PDIA3 NAMPT CANX IFI16 WDFY1 TAGLN2 TMSB4X NFIX
